# BRD-K91818252_4-(5-(2-chlorophenyl)-1,2,4-oxadiazol-3-yl)benzoic acid WFM1.17D_A375_24.0_h_10.0_um

Organism: Homo sapiens
Source: Harmonizome dataset LINCS L1000 CMAP Signatures of Differentially Expressed Genes for Small Molecules
Set type: small molecule perturbation
Association: gene-small molecule associations by differential expression of gene following small molecule perturbation
Measurement: gene expression by L1000 assay

Increased expression (21):
- 1060P11.3
- TUBB6 (tubulin beta 6 class V)
- SIK1 (salt inducible kinase 1)
- RDX (radixin)
- CADM1 (cell adhesion molecule 1)
- AUTS2 (activator of transcription and developmental regulator AUTS2)
- PFKL (phosphofructokinase, liver type)
- TOX3 (TOX high mobility group box family member 3)
- VCAM1 (vascular cell adhesion molecule 1)
- S100A8 (S100 calcium binding protein A8)
- SUMO3 (small ubiquitin like modifier 3)
- IGLL1 (immunoglobulin lambda like polypeptide 1)
- SERPINI1 (serpin family I member 1)
- HMOX1 (heme oxygenase 1)
- QPRT (quinolinate phosphoribosyltransferase)
- SH3YL1 (SH3 and SYLF domain containing 1)
- PSMA6 (proteasome 20S subunit alpha 6)
- ODC1 (ornithine decarboxylase 1)
- CALM1 (calmodulin 1)
- CKS2 (CDC28 protein kinase regulatory subunit 2)
- PDGFC (platelet derived growth factor C)

Decreased expression (48):
A2M, EDN3, AKR1B10, SPINK1, RGCC, PRR15L, MMP12, SERPINA3, NES, OLFM4, CALML4, SGK1, PMP22, HOPX, EPS8, CD40, DUOX2, TRIM2, RARRES1, SAP30BP, RAI2, SERPINE2, TFPI, TIMP3, ITIH5,
XIST, SLC43A3, NFIB, TACSTD2, KRT6B, TM4SF1, MATN2, CCL20, LGALS4, CPE, PPP1R16B, GGA3, ARNT2, PDGFD, CA2, MRPL58, FGFR1, CSTA, ALDOB, LAMB1, CD55, CA12, PALLD
